LJP009 PC3 24H-PD-0325901-0.12
Homo sapiens, Enrichr library LINCS L1000 Chem Pert

Set type: genes differentially expressed after treatment with a drug or compound
Resource: https://clue.io/

Up-regulated or higher (31):
KRT19, RCAN1, HLA-DPA1, IL6, SLC1A1, CYP1A1, GET1, GOLGA8A, NEFH, DUSP1, CASP2, MMP12, LOC220594, DDX3Y, KLHL21, HLA-DMA, S100A2, AQP3, COL9A3, ADGRG6, ENO2, HLA-DRB1, COL18A1, AMFR, SYNGR3,
FGFR3, HLA-DRA, CYBA, SPON1, SNX10, HNRNPL

Down-regulated or lower (40):
- ADD3 (adducin 3)
- AKR1C3 (aldo-keto reductase family 1 member C3)
- ARHGAP29 (Rho GTPase activating protein 29)
- AZGP1 (alpha-2-glycoprotein 1, zinc-binding)
- C6orf62 (chromosome 6 open reading frame 62)
- CD200 (CD200 molecule)
- CDC42EP3 (CDC42 effector protein 3)
- CEP57 (centrosomal protein 57)
- CPB1 (carboxypeptidase B1)
- CPE (carboxypeptidase E)
- CTBP2 (C-terminal binding protein 2)
- CXCL14 (C-X-C motif chemokine ligand 14)
- DNAJA3 (DnaJ heat shock protein family (Hsp40) member A3)
- DPYSL3 (dihydropyrimidinase like 3)
- FHL1 (four and a half LIM domains 1)
- FLRT2 (fibronectin leucine rich transmembrane protein 2)
- GATA3 (GATA binding protein 3)
- GLIPR1 (GLI pathogenesis related 1)
- GSTM3 (glutathione S-transferase mu 3)
- HOPX (HOP homeobox)
- IPO13 (importin 13)
- MGP (matrix Gla protein)
- MTUS1 (microtubule associated scaffold protein 1)
- MXI1 (MAX interactor 1, dimerization protein)
- NEB (nebulin)
- NTRK2 (neurotrophic receptor tyrosine kinase 2)
- PDE8B (phosphodiesterase 8B)
- PIGB (phosphatidylinositol glycan anchor biosynthesis class B)
- PRKCH (protein kinase C eta)
- RGS5 (regulator of G protein signaling 5)
- SCGB1D2 (secretoglobin family 1D member 2)
- SCGB2A2 (secretoglobin family 2A member 2)
- SGCE (sarcoglycan epsilon)
- SNX7 (sorting nexin 7)
- STUB1 (STIP1 homology and U-box containing protein 1)
- STXBP2 (syntaxin binding protein 2)
- TPD52 (tumor protein D52)
- TTN (titin)
- XIST (X inactive specific transcript)
- YTHDF1 (YTH N6-methyladenosine RNA binding protein F1)
